Organism: Homo sapiens
Source: Harmonizome dataset Carcinogenome Chemical Perturbation Carcinogenicity Signatures
Set type: small molecule perturbation
Association: gene-small molecule perturbation associations by differential expression of gene following small molecule perturbation
Measurement: gene expression by L1000 assay

Increased expression (30):
- AGR2 (anterior gradient 2, protein disulphide isomerase family member)
- E2F2 (E2F transcription factor 2)
- MYLK (myosin light chain kinase)
- MAP7 (microtubule associated protein 7)
- AGL (amylo-alpha-1,6-glucosidase and 4-alpha-glucanotransferase)
- COMP (cartilage oligomeric matrix protein)
- PDIA5 (protein disulfide isomerase family A member 5)
- RAB31 (RAB31, member RAS oncogene family)
- WDR7 (WD repeat domain 7)
- ACTG2 (actin gamma 2, smooth muscle)
- BACE2 (beta-secretase 2)
- NTM (neurotrimin)
- WASF2 (WASP family member 2)
- ATP5F1A (ATP synthase F1 subunit alpha)
- CASQ2 (calsequestrin 2)
- POPDC2 (popeye domain cAMP effector 2)
- MYH11 (myosin heavy chain 11)
- SLK (STE20 like kinase)
- IBSP (integrin binding sialoprotein)
- TIMM22 (translocase of inner mitochondrial membrane 22)
- CYP7A1 (cytochrome P450 family 7 subfamily A member 1)
- DDX54 (DEAD-box helicase 54)
- OLFML2B (olfactomedin like 2B)
- RRS1 (regulator of ribosome synthesis 1)
- ZBTB16 (zinc finger and BTB domain containing 16)
- CAVIN2 (caveolae associated protein 2)
- SORBS3 (sorbin and SH3 domain containing 3)
- MMP1 (matrix metallopeptidase 1)
- SIM2 (SIM bHLH transcription factor 2)
- CETP (cholesteryl ester transfer protein)

Decreased expression (36):
- COG2 (component of oligomeric golgi complex 2)
- RNF167 (ring finger protein 167)
- DHRS7 (dehydrogenase/reductase 7)
- GDF15 (growth differentiation factor 15)
- CHIC2 (cysteine rich hydrophobic domain 2)
- SLC5A6 (solute carrier family 5 member 6)
- KRT14 (keratin 14)
- PRPF4 (pre-mRNA splicing tri-snRNP complex factor PRPF4)
- PIK3C2B (phosphatidylinositol-4-phosphate 3-kinase catalytic subunit type 2 beta)
- TIMP1 (TIMP metallopeptidase inhibitor 1)
- DHX8 (DEAH-box helicase 8)
- HDHD3 (haloacid dehalogenase like hydrolase domain containing 3)
- ARID4B (AT-rich interaction domain 4B)
- SLC31A1 (solute carrier family 31 member 1)
- DEFB1 (defensin beta 1)
- ATP6V0D1 (ATPase H+ transporting V0 subunit d1)
- STK38 (serine/threonine kinase 38)
- AMPH (amphiphysin)
- GPATCH2 (G-patch domain containing 2)
- FLG (filaggrin)
- ACAP2 (ArfGAP with coiled-coil, ankyrin repeat and PH domains 2)
- MTMR14 (myotubularin related protein 14)
- FKBP15 (FKBP prolyl isomerase family member 15)
- LZTS3 (leucine zipper tumor suppressor family member 3)
- RNF5 (ring finger protein 5)
- SLC3A1 (solute carrier family 3 member 1)
- TMEM184C (transmembrane protein 184C)
- TTC13 (tetratricopeptide repeat domain 13)
- BCL9 (BCL9 transcription coactivator)
- MARK1 (microtubule affinity regulating kinase 1)
- CNNM4 (cyclin and CBS domain divalent metal cation transport mediator 4)
- SDF2 (stromal cell derived factor 2)
- TBCCD1 (TBCC domain containing 1)
- KRT2 (keratin 2)
- CAMSAP2 (calmodulin regulated spectrin associated protein family member 2)
- SEMA4A (semaphorin 4A)

Gene set: CRCGN016_MCF10A.WT.HP_24H:F12
eugenol 11.16 um perturbation at 24 h in MCF10A.WT.HP (Carcinogenome)
